Organism: Homo sapiens
Source: CM4AI KOLF21J CRISPRi Gene Perturbation Atlas, Harmonizome

Up-regulated genes (227):
ABCA4, ABCA8, ABCD2, ACE2, ADGRA1, AGAP2, AKAP3, ALPG, ANGPTL3, ANGPTL7, ANKFN1, ANKRD30B, ANKRD62, ANO5, ANXA8, ARHGAP36, ARID3C, ARL10, BDKRB1, BDP1, BKGD, BOLA2, BTG4, C11orf97, C12orf71,
C1QTNF9B, C2orf66, C3AR1, CALML6, CASP5, CCDC154, CCDC83, CFAP74, CHRDL2, CHRM1, CHRNA6, CHRNB2, CIROP, CISH, CLCA2, CLEC18B, CLEC4D, CLEC5A, CLEC7A, CLIP4, CNTNAP4, CPO, CRB1, CTAGE15, CYBC1,
CYSLTR1, DDC, DIS3L2, DLX1, DLX3, DMRTC1B, DRC5, DRD1, DYNAP, EIF5, ENTPD8, ERCC8, F11, F12, F2, FAM131C, GABRR2, GADL1, GATA5, GATAD1, GBP3, GDI2, GID4, GJA10, GLYATL1B,
GPR151, GPR35, GRK1, GTSF1, GUCY1A1, H1-8, HAO2, HAUS4, HCRT, HKDC1, HNRNPAB, HRG, IBSP, IGIP, ITGAD, ITIH2, KCNA5, KCNJ10, KIF19, KLHDC10, KLHL1, KLHL21, LCN15, LGALS12, LHX2,
LKAAEAR1, LOC124906010, LRRTM1, LST1, LYG2, MAGED4, MAP3K14, MARCOL, MARK2, MGAT4D, MIP, MMRN2, MPP4, MRPL53, MRPS14, MS4A5, MSANTD1, MTLN, MUC13, MVK, MYH6, MYO5A, MYO7B, MYOZ2, NBAS,
NDUFV1, NECAB3, NEUROD4, NKX3-1, NOTCH4, NPHS2, NRROS, NTRK2, OLIG3, OR1C1, OR2AJ1, OR51G2, OR56B4, OR9Q1, OSR2, PAICS, PANK3, PCDHA2, PCDHB6, PCDHGB3, PDK4, PDPK1, PDZRN4, PGC, PHF24,
PHLDB1, PI16, PIK3R1, PIK3R6, PLCZ1, PLEKHG7, PNPLA1, PPARGC1B, PPP2CA, PRKAR2A, PRR29, PRR35, PSMA8, PSMG1, PTGIS, RAB41, RAMP3, RERG, RHEX, RNLS, RP1L1, RPL12, RPL15, RPL38, RPS16,
RPS20, RPS25, RPSA, RSPH4A, RTN4RL1, SACK1B, SASH3, SBSN, SCGB3A2, SDR42E1, SELENOM, SERINC4, SERPINB3, SHBG, SHOX2, SIK2, SLAIN1, SLC17A3, SLC20A1, SLC40A1, SLC46A2, SMIM35, SPAG8, SPEM1, STAG2,
STYXL2, SYS1, TBX3, TCN1, TEKTL1, TEX11, THAP12, TMCO2, TMEM212, TMEM40, TMEM44, TMPRSS11D, TOP1MT, TRPM8, TSLIG3A, TSPAN6, UBE2A, UCP1, UTS2B, VRTN, VSTM1, WNT10B, WT1, ZEB2, ZNF556,
ZNF682, ZNF98

Silenced gene: EIF4B
